Organism: Homo sapiens
Source: Enrichr library LINCS L1000 Chem Pert
Set type: genes differentially expressed after treatment with a drug or compound
Resource: https://clue.io/

Up-regulated or higher (41):
AKAP8L ALDH9A1 ATP8B2 CDHR1 DBI DDX4 DICER1 ERLIN1 FASTKD1 FBXO9 FZD9 GUF1 HADHA HDC HSP90B1 HSPH1 IGF1R IGHM IL16 INTS9 JAG1 JMJD7 KRT31 LMX1B MELK
NR0B1 NR0B2 NRG1 NRIP3 PHGDH PKLR PRPH PTK2B RFX1 RITA1 RPL18 SMG7-AS1 STIMATE TBC1D31 TM9SF1 ZNF586

Down-regulated or lower (21):
AAK1, ACSBG1, ADM, AQP1, ARID5B, ATP6V0C, ATP6V1D, CENPS, DNTTIP2, FERMT2, FOXG1, GP2, HTRA1, KDELR2, KIF22, LDHC, LDLRAP1, MAPKAPK2, SEC63, SKIC2, SLC25A5

Gene list: CPC014 PC3 6H-s1104-10.0
